Organism: Homo sapiens
Source: Harmonizome dataset LINCS L1000 CMAP Signatures of Differentially Expressed Genes for Small Molecules
Set type: small molecule perturbation
Association: gene-small molecule associations by differential expression of gene following small molecule perturbation
Measurement: gene expression by L1000 assay

Increased expression (51):
- CHAC1 (ChaC glutathione specific gamma-glutamylcyclotransferase 1)
- BID (BH3 interacting domain death agonist)
- F3 (coagulation factor III, tissue factor)
- FGF13 (fibroblast growth factor 13)
- RGS4 (regulator of G protein signaling 4)
- PDE4D (phosphodiesterase 4D)
- CXCL6 (C-X-C motif chemokine ligand 6)
- TLR4 (toll like receptor 4)
- DLK1 (delta like non-canonical Notch ligand 1)
- RBP1 (retinol binding protein 1)
- CXCL8 (C-X-C motif chemokine ligand 8)
- IL13RA2 (interleukin 13 receptor subunit alpha 2)
- BEX1 (brain expressed X-linked 1)
- CNPY3 (canopy FGF signaling regulator 3)
- SORD (sorbitol dehydrogenase)
- COCH (cochlin)
- PTPRO (protein tyrosine phosphatase receptor type O)
- PCSK1 (proprotein convertase subtilisin/kexin type 1)
- MMP7 (matrix metallopeptidase 7)
- NAMPT (nicotinamide phosphoribosyltransferase)
- AZGP1 (alpha-2-glycoprotein 1, zinc-binding)
- ME1 (malic enzyme 1)
- MSMB (microseminoprotein beta)
- STC1 (stanniocalcin 1)
- GCH1 (GTP cyclohydrolase 1)
- CD300A (CD300a molecule)
- FPR1 (formyl peptide receptor 1)
- RPS11 (ribosomal protein S11)
- IGFBP7 (insulin like growth factor binding protein 7)
- SOD2 (superoxide dismutase 2)
- RARRES1 (retinoic acid receptor responder 1)
- NTS (neurotensin)
- SLC25A37 (solute carrier family 25 member 37)
- GEM (GTP binding protein overexpressed in skeletal muscle)
- LXN (latexin)
- ALDH1A3 (aldehyde dehydrogenase 1 family member A3)
- BASP1 (brain abundant membrane attached signal protein 1)
- CDC20 (cell division cycle 20)
- PPBP (pro-platelet basic protein)
- HSPA1A (heat shock protein family A (Hsp70) member 1A)
- CCNA1 (cyclin A1)
- KIF5C (kinesin family member 5C)
- CHIC2 (cysteine rich hydrophobic domain 2)
- SERPINA3 (serpin family A member 3)
- CLU (clusterin)
- TMEM158 (transmembrane protein 158)
- HMOX1 (heme oxygenase 1)
- JAG1 (jagged canonical Notch ligand 1)
- NID2 (nidogen 2)
- AQP9 (aquaporin 9)
- SCG5 (secretogranin V)

Decreased expression (52):
CRIM1, TNIP1, IFI44L, TPSB2, CRABP2, AKR1C3, SLC47A1, POSTN, ARMCX2, ZBED2, TNS1, CRABP1, SFTPB, GLS, SFN, TIMP3, DNTTIP2, PEG10, ASPH, 1060P11.3, ALAS1, EHD2, MFAP5, MX1, PLOD2,
CEACAM1, CAV1, FOLR1, TPSAB1, COG7, RGCC, PRELP, HPGD, CXCL14, AKR1C1, MEST, FEZ2, AKR1C2, TRIB3, HES1, EAPP, CCND1, MTDH, PRODH, AARS1, TUBA4A, IKZF1, CLTB, SELENBP1, SFTPC,
MGLL, A2M

Gene set: BRD-U94846492_Quinine hemisulfate salt monohydrate_MDST8_6.0_h_10.0_um
